# RAF1 knockdown 96h HA1E

Organism: Homo sapiens
Source: Enrichr library L1000 Kinase and GPCR Perturbations
Set type: genes differentially expressed after knockdown, knockout, mutation or overexpression of the named gene
Resource: https://clue.io/

Up-regulated or higher (300):
ABCA11P, ABHD8, ACOT11, ACOX1, ACTN3, ADRA2B, ANKRD26, ANP32A-IT1, ANP32CP, APC, APC2, ARMH3, ASCL3, ASMTL-AS1, ASTN1, ATG4B, BBS9, BFSP2, BMP3, BRINP2, BRS3, C14orf93, C3orf36, CACNA1C, CACNG5,
CADM4, CCDC134, CCDC33, CCKAR, CD177, CD96, CDH22, CEACAM3, CEACAM4, CEBPA, CELA2B, CEP295, CEP41, CFAP43, CFAP46, CFAP74, CHRNA4, CLPX, CMTR1, COL3A1, CRHR1, CRHR2, CRISP1, CROCC, CRYBA4,
CSTA, CTRB2, CYP2A7P1, DAO, DBF4B, DCLK2, DCSTAMP, DHX8, DLGAP1, DNAH2, DNAH9, DOCK5, DOK3, DSCC1, DTX3, DYRK1B, EDDM3B, EDN2, EDRF1, EEF1A1, EEF1G, EFR3B, EMILIN1, EMX1, EPS15L1,
ERN1, ETV3, FANCA, FBXL18, FBXO22, FCGR1A, FLJ20712, FLT1, FOXO4, FSCN2, GFM1, GJD2, GMEB1, GPR135, GPR157, GPR173, GPR21, GPR75, GPX5, GSTCD, GUF1, H2AX, HINFP, HMHB1, HNRNPH2,
HPSE2, IFNA21, IL21, ILKAP, INTS15, IVD, KCNA10, KCNB2, KCNJ5, KHDRBS2, KIAA0509, KIAA1654, KIF24, KIR3DX1, KLF17P1, KLHL23, KLHL24, KMT2A, KRT12, KRT37, KRT75, KRTAP5-9, KXD1, L3MBTL1, LILRP2,
LOC100287483, LOC100505870, LOC647070, LOC92249, LRRC1, LUZP2, LY6G6E, MAML3, MARK2, MASP1, MASP2, MAU2, MC2R, MECP2, MED12, MEGF6, MGAT5, MLLT10, MMP24, MRNIP, MRPL34, MRPS12, MSI1, MTNR1A, MXD3,
MYBPH, MYCNOS, MYL6, NAA40, NCAM2, NDUFAF5, NEURL1, NEUROD4, NFATC4, NFIX, NOD1, NOVA2, NPVF, NPY4R, NR5A1, NRL, NT5C2, OCLM, OGA, OR1E1, OR1F2P, OR2H1, OR7C1, OR7E19P, OSBPL7,
P2RX3, PACC1, PANK4, PARD6A, PARD6B, PAX1, PAX7, PCDH11X, PCDH12, PCDHA9, PCDHB17P, PCDHGA1, PCDHGA10, PCDHGA11, PCDHGB5, PDK2, PDZD7, PFKFB2, PGLYRP4, PHLPP2, PIDD1, PIGL, PIK3R4, PLA2G2E, PLAAT2,
PMFBP1, PNLIPRP1, POLR2L, POM121L2, PPIA, PPP2CB, PRX, PSG11, PSORS1C1, PTGER1, PXDN, PYGO1, RAB35, RBPJL, RCVRN, RECQL5, RFX3, RHO, RIPPLY3, RNF32, RNF8, RPGRIP1, RPL23A, RPL37, RPL7A,
RPL9, RPLP0, RPS10, RPS13, RPS14, RPS16, RPS18, RPS23, RPS24, RPS28, RPS3A, RPS4X, RPS6, RRAGB, RREB1, RXRG, SAA3P, SBNO1, SCAND2P, SCN10A, SELL, SERPINB13, SH3BGR, SIRT4, SLC26A1,
SLC35F2, SLC4A5, SLC6A11, SNAPC4, SOCS7, SP2, SP4, SPIN2A, SRRT, STEEP1, SUGP1, SYNJ1, TACO1, TACR1, TAOK2, TAPT1, TAS2R14, TCL6, TEX13B, THOC2, THRA, TLL1, TMSB4Y, TNKS2, TNXB,
TPSD1, TPT1, TRPC5, TRPM6, TSPY1, TULP1, TUT4, TYMS, ULK4, UNC45A, VPS11, VPS50, YTHDC2, ZBTB43, ZER1, ZNF174, ZNF205-AS1, ZNF345, ZNF362, ZNF571, ZNF614, ZNF668, ZSCAN12, ZSWIM1, ZSWIM8

Down-regulated or lower (300):
ABCB9, ABTB2, ADAM19, ADAMTS13, ADISSP, AFDN-DT, AFF4, AGFG1, AHNAK, AKAP6, AKAP8, ALAD, AMELY, ANAPC13, ANKS1B, ANKZF1, AOC4P, APEX1, APOBEC3F, AREL1, ARHGAP26, ARHGEF17, ARL2BP, ARSJ, ART1,
ATG14, B9D1, BIRC5, BLVRA, BMP6, BUB1, CACNA1F, CALU, CAPN2, CBFB, CBLB, CBX8, CCHCR1, CCN1, CCN2, CD8B, CDC25B, CDCA3, CDKN2B, CENPO, CEP112, CEP170B, CEP97, CHRNA6, CLDN11,
CLDN9, CLIC4, CLN6, CNOT9, CNTLN, CNTNAP3B, COL4A1, COL4A2, COPS2, COTL1, COX10, CSF2, CSNK1G2, CTDSP1, CTDSPL, CYCS, CYLD, CYREN, CZIB, DCAF15, DCBLD2, DDX47, DEPDC5, DIAPH2, DKFZP434A062,
DNAJA4, DNAJB12, DNAJB4, DNAL4, DOC2B, DOCK10, DPH5, DRICH1, DTX2, EIF5A2, ENTPD2, EPHB2, ERCC6L, FAM120A, FAM86C1P, FBXO24, FBXO34, FBXO5, FGF8, FGFR2, FHL2, FN1, FNTB, FOXM1, FOXN2,
FXR1, FZR1, GAL3ST1, GNRH2, GPATCH4, GPD2, GPR107, GPR176, GPR39, GSTT4, GTF2F1, GTF3C3, GUCA1B, GUCY1A2, GUCY1B2, GZMM, H2BC11, H6PD, HEATR3, HIC1, HMGB1, HNF1A, HNRNPA1, HNRNPDL, HNRNPK,
HNRNPU, HOXA3, HTR7P1, HYAL3, IDI2-AS1, IER3, IKBKE, IL23A, IL36R, IPO5, IPO8, IRGC, ITGB3, JAK3, JPT2, KIAA0586, KIF18A, KIFC3, KIR2DL2, KIR3DL1, KLF8, KLHDC10, KLHL1, KPNA1, KSR1,
LBX1, LDB3, LENEP, LIMK1, LINC01711, LOC100130741, LOC646934, LRRC75B, LYZL6, LZTS1, MAP2K2, MAP4K5, MAP7D3, MAPRE1, MBD3, MFAP3L, MGLL, MINAR1, MLH3, MPI, MSL3, MSN, MT1X, MT4, MTIF2,
MTMR8, MVK, MYC, MYH13, MYOZ3, NCKAP1, NCOR1, NCS1, NEK2, NEMF, NF2, NIF3L1, NIN, NKX2-8, NPAS1, NRP2, NUDT21, NUMB, PARVB, PCTP, PDX1, PHLDB1, PICALM, PIGB, PITX3,
PKMYT1, PLCH1, POLR3D, POT1, PREX2, PRKCSH, PRM1, PSMC1, PSMC6, PSME3IP1, PTGFR, PUM2, PURA, RAB4A, RAB8B, RABGGTB, RAD51, RAD51B, RAD54L2, RASSF8, RBM25, RCAN3, RFPL3, RIPK2, RNASEH1,
RNF14, RNF2, ROPN1B, RPL23AP53, RPL3L, RPL7, RPS2P45, RTRAF, RUSF1, RXRB, RXYLT1, SAMD4A, SAV1, SCGB2A1, SCN1B, SCTR, SDAD1, SDC1, SEC14L4, SEMA4F, SENP2, SENP7, SERPINF2, SHMT1, SINHCAF,
SKA1, SLC35A2, SLC39A9, SMC4, SORBS3, SPTLC3, SRSF7, ST8SIA2, STAM2, STARD8, STX4, SUCLG2, SUPT20H, SYPL1, TACC1, TADA2A, TCF3, TES, TIMM17B, TMED10, TMEM248, TNFAIP2, TNIP3, TOP3A, TPM1,
TRAPPC12, TREM1, TRIM44, TRIM46, UBP1, ULBP2, USP12, USP24, UTP25, VAC14, VCL, VPS54, WDR43, WDR55, WDR91, WIPF1, WWC3, XRCC5, YIPF1, ZBTB1, ZC3H13, ZNF22, ZNF385D, ZNRF4, ZWINT
